Organism: Mus musculus
Source: KEA3, kinase perturbations GEO library
Content: genes that change after a single kinase is perturbed (GEO study)

Genes (220):
Aamp, Aco2, Actg1, Ak5, Aldoc, Amfr, Amph, Ankrd46, Apbb1, Apod, Apoe, Arf1, Atp1b2, Atp5f1a, Atp5mc1, Atp6v0c, Atp6v0d1, Atp6v1b2, Atp6v1g2, Bex2, Bex3, Bsg, Calm3, Camkv, Cbx6,
Cck, Chn1, Clta, Clu, Cnih2, Cnp, Cox4i1, Cox6a1, Cox7a2l, Cox8a, Cpne6, Crmp1, Crym, Csnk2b, Cst3, Cuedc2, Rtl8a, Dgat2, Dnm1, Dusp1, Dync1i1, Eef1a1, Eef1a2, Eef2, Eif3f,
Eif5a, Eno1b, Eno2, Erdr1x, Ero1a, Faah, Fads1, Fam131a, Fau, Fkbp1a, Fkbp8, Fth1, Gabarapl1, Gapdh, Rps18-ps6, Gm10269, Gm10335, Gm10709, Gm11702, Gm12508, Gm16374, Gm8225, Gnb2, Gng3, Got1,
Gpx4, Grina, Gstm1, Gstm5, Hba-a1, Hbb-b1, Higd2a, Hk1, Hopx, Hpca, Hpcal1, Hsd11b1, Icam5, Igfbp5, Iscu, Itm2c, Jun, Kcnmb4, Lamp1, Ldha, Lmo1, LOC630855, Map1lc3a, Map2k1, Mapk3,
Mapre3, Mfge8, Micu1, Mid1ip1, Mif, Mlf2, Mmd2, Mrpl12, Mt3, Mtch1, Myo5b, Ncald, Ndrg2, Ndufa11, Ndufa8, Ndufv3, Nptx1, Nsf, Nsg2, Nudt3, Oaz1-ps, Olfm1, Pcdh8, Pcdhga10, Pcsk1n,
Pdxp, Pea15a, Pebp1, Pfkl, Gpi1, Pkm, Pld3, Plpp3, Pmm1, Ppp1ca, Ppp2r1a, Prdx5, Prdx6, Prkar1b, Prkcg, Psmb5, Psmb7, Psmd8, Ptgds, Ptk2b, Ptms, Pygb, Rab15, Rab3a, Rab7,
Rabac1, Rack1, Ramp1, Rasl10a, Rhob, Rnf187, Rogdi, Rpl10, Rpl10a, Rpl13, Rpl13a, Rpl18, Rpl28, Rpl31-ps12, Rpl34, Rpl36, Rpl37a, Rpl6, Rpl7a, Rpl8, Rplp0, Rplp1, Rplp2, Rps11, Rps15,
Rps16-ps2, Rps2, Rps21, Rps23, Rps3, Rps5, Rps6-ps4, Rps7, Rps8, Rtn1, Scd2, Selenow, Septin5, Sh3glb2, Shank3, Slc22a17, Slc25a22, Slc25a23, Slc6a17, Snap47, Snf8, Snrpn, Snx17, Sptbn2, Sqstm1,
Ssna1, Strn4, Stxbp1, Syn1, Syn2, Tmcc2, Tpi1, Tprg1l, Tspan3, Tspan7, Tuba1b, Tuba4a, Tubb5, Uba52, Ube2v1, Uqcrc1, Vamp2, Vtn, Chchd2l2, Zfp622

Set: RPS6KA3 KNOCKOUT MOUSE GSE22137 SAMPLE 2046
